# Intermittent Delays Sensitizing Rechallenge GSE117123 5

Organism: Homo sapiens
Source: Enrichr library RNAseq Automatic GEO Signatures Human
Set type: genes differentially expressed between conditions of a GEO RNA-seq study

Up-regulated or higher (250):
KCNT1, NLGN4X, MAP3K1, ERCC1, RUBCNL, RELL1, ASF1A, PTPA, SHROOM3, KIAA0040, NPTX2, SH2D1B, TWIST1, LIF, TSC22D1, COL4A1, TTC39C, TRIM67, LPAR6, WNT5A, OSBPL6, CSRP1, DLX1, FARP1, WARS1,
NELL1, SHISA3, SEL1L3, TPD52L1, ZYX, NPR1, ATP2B4, GNS, CREG1, ACAN, SFRP1, DUSP6, SWAP70, HLA-DMB, MPPED2, ELOVL2, TINAGL1, SH3BP5, NPC2, RLBP1, CIAO1, TFCP2L1, COL14A1, TTC8, TMEM255A,
SERPINA5, APOD, EGR1, CX3CL1, ST3GAL6, TPT1, SGK3, DUSP5, SERPINA1, BCL2A1, HEY1, GNAQ, TRIB1, ELMO1, ASNS, MTRNR2L1, SLC20A1, PLXNA2, MRPS6, TRIM53CP, CNTRL, C1QTNF3, ZEB1, DHRS13, MGP,
HAVCR2, CDH24, TRPM8, SDC3, ODC1, SFMBT2, SERPINB1, NR3C1, PLP2, TRAF1, TRIB3, RGS5, MT-ATP6, RALB, SLC26A4, BRAFP1, BRAF, SOX8, FGFRL1, SEMA3A, AGMO, APOC1, SPRR2D, KLK6, NMU,
CREB5, S100A16, SPRY4, MGAT5, MTATP6P1, SH2B3, LONRF1, PLN, MTRNR2L6, CEP85L, CAPN3, IVNS1ABP, NRG3, TLCD1, LGMN, CDK2, FCGR2A, TPD52, EPHB1, TFB1M, TBX3, STARD4, PUM3, ARHGEF2, ITIH5,
PHF10, RXRG, CAPN5, RNF157, HAPLN1, COL11A2, TBX18, MT-CO2, EMB, ERRFI1, CARS1, ATP6V1C2, HTN1, CORO2B, MUC7, ACSS3, ARRDC3, RP11-598P20.5, CLSTN3, DUSP10, GPRC5B, LAD1, GIMAP8, NPAS2, GJA5,
UTRN, ITGA7, PHGDH, GIMAP4, PCOLCE, VAT1L, OLFML3, SARS1, LCP1, EBF1, HOXD13, OGDHL, TMEM87B, ZBTB46, SPATS1, ATF4, FABP7, ANP32B, MAGEC2, ATP1B1, BMP7, GRB10, PXYLP1, DCSTAMP, SLC38A1,
ATP2B1, FAM131B, LDHA, PRR5L, APOC4-APOC2, GLCCI1, C6orf141, LRRC8B, MTRNR2L12, HSPA6, PLA1A, TSPAN13, MTHFD2, EPHB2, PMAIP1, SERPINF1, CSGALNACT1, SMAGP, ARHGEF40, CD96, ADAMTS6, CTSG, ANKS1A, CXXC5, EIF3E,
SPRY1, SCML4, CST1, STIM2, ADM2, HEY2, IFIT3, SERPINA3, ST8SIA5, ENC1, FNBP1L, ADGRB1, SORCS2, CHRNA1, SLC12A7, ITGA10, ANO4, SLC5A3, FLI1, RNF43, VGF, CPVL, CDC42EP3, GIMAP6, FCER1G,
CFAP20DC, USP53, ALDH1A3, CPNE5, TRIM51, MTUS1, COL9A2, IQCK, STARD8, SYT6, TSPAN7, LRFN5, CNKSR3, RAB13, PCGF1, OPHN1, AFAP1L2, NUP210, DPYSL3, CACNA1C, MAMDC2, NR1H3, EGR3, ANGPT1, GRK5

Down-regulated or lower (250):
A2M, ABCB4, ABCC2, ABLIM3, AC009133.22, ACSBG1, ADAM12, ADAM23, AHRR, AMOTL2, ANGPTL2, ANTXR1, APBA2, ARHGAP23, ARHGEF11, ARHGEF3, ARHGEF34P, ARHGEF35, ARHGEF5, ARL4C, ARMH4, ARSB, AUTS2, B3GNT9, BMF,
CAP2, CAVIN1, CCDC9B, CCN1, CCN2, CCN3, CD44, CD59, CD74, CDC42EP1, CDH13, CELSR2, CEMIP, CFH, CHST2, CIITA, CILK1, CNN2, COL12A1, COL15A1, COL5A1, COL5A2, COL5A3, COL8A1, CPXM2,
CYBRD1, CYP2U1, DCT, DENND5B, DHRS3, DMTN, DUSP22, EGFL8, EHD3, EIF2AK4, ENOX1, EPAS1, EPHA2, EPHA5, ERBB2, ETS1, F2R, FAM53B, FBN1, FBN2, FBXO32, FLNA, FLRT3, FLT1, FN1,
FOSL1, FST, FSTL1, GALNT2, GALNT3, GLI2, GLMP, GPM6B, GUCY1A2, HDAC9, HLA-DMA, HLA-DPA1, HLA-DPB1, HLA-DRA, HMG20B, HSPA2, HSPG2, HTR2B, IGFBP7, IGSF3, IQCE, IRS1, ITGA1, ITGA3, ITGB8,
JUN, KANK2, KIAA1549L, KIAA1755, KIF26B, KIRREL1, KLF9, L1CAM, LAMA5, LAMB2, LATS2, LGI3, LMO3, LOXL2, LPCAT2, LPL, LRP1, LRP2, LRRC4B, LYPD1, LZTS1, MARCKS, MATN2, MBP, MCF2L,
MEGF9, MFSD12, MID1, MLPH, MMP14, MMP2, MMP8, MOXD1, MPRIP, MPZ, MRAS, MTSS1, MX2, MYO10, MYO5A, MYOF, NACC2, NAV2, NAV3, NCAM1, NDST1, NFIX, NGFR, NPTX1, NPTXR,
NR4A3, NRCAM, NRP1, NRXN3, NT5E, NTM, NUDT4, NXPE3, OLFML2A, OSGIN1, PAG1, PAX3, PCDH1, PCDHGC3, PHACTR1, PLAT, PLEC, PLXNB1, PMEPA1, PMP22, PPM1K, PPP1R12B, PPT2, PRAG1, PRNP,
PRSS23, PTPRS, PTPRZ1, RASSF4, RCAN1, RCN3, RGS3, RHOBTB3, RP11-726G1.1, RUNX1, S100B, SAMD4A, SEMA3B, SEMA3C, SEMA6A, SERPINB2, SGCD, SH3PXD2A, SH3PXD2B, SHC4, SHISAL1, SLC16A6, SLC1A4, SLC35F6, SLC37A2,
SLC45A2, SLC7A8, SMPD1, SNAI2, SNN, SOCS2, SOCS3, SORBS1, SORBS2, SOX4, SPON2, STAT2, STAT3, SVIL, SYDE1, SYK, SYNM, SYTL2, TAC4, TAX1BP3, TBC1D16, TEKTIP1, TF, TFAP2A, TGFBRAP1,
TGM2, THBS1, TIMP2, TIMP3, TLN1, TMEM132A, TMTC2, TNFRSF21, TNS3, TOX2, TRIM63, TRPM1, TSPAN10, TUB, TUBA1A, TYR, TYRP1, VANGL2, VASN, VCX3A, VIPR1, WSCD1, WWC3, ZEB2, ZFYVE26

Study: GSE117123
